# c-Kit-IN-1_HepG2/C3A

Organism: Homo sapiens
Source: Harmonizome dataset Tahoe Therapeutics Tahoe 100M Perturbation Atlas
Set type: drug perturbation
Association: gene-drug perturbation associations by differential expression of gene following drug perturbation
Measurement: gene expression by RNA-seq

c-Kit-IN-1 perturbation in HepG2/C3A cell line (Tahoe Therapeutics)

Increased expression (100):
FNDC3B, PLOD2, GBE1, SAMD4A, PLCB1, LRMDA, DTNA, TRIO, ASPH, KIF1B, DCBLD2, GPC6, KIAA1217, MSI2, DST, HSP90AB1, HIVEP2, FRMD5, MAN1A1, APOB, SOD2, ZFAND3, RUNX1, SPTBN1, MDM2,
HSP90AA1, SVIL, TXNRD1, CD109, AKAP12, PTP4A1, PTPRM, FMNL2, ENO1, AGAP1, MYH9, CFB, SLC41A2, SOX5, SUPT3H, ITGA2, EIF4G3, IMMP2L, LDHA, HSPD1, MYO1B, OSBPL3, EIF3A, MACF1, WDR43,
FNIP1, FLNB, EEF1A1, RTN4, ARFGEF2, FHIT, AFDN, USP34, P4HA1, SPAG9, MTHFD1L, EXT1, UACA, RBM39, BTAF1, ANO6, NGLY1, FN1, GRB10, ANKRD10, PTK2, ATXN1, RABGAP1L, NPM1, DSPP,
FAM135A, LRPPRC, CCNY, DDX56, KYNU, HS2ST1, HNRNPA1, FAM107B, KMT2C, OSMR, TFRC, UBR4, SEPTIN10, RALGAPA2, SLC11A2, ZEB1, ARFGEF3, ARHGAP5, FHIP1A, PCBP2, GMDS, HSPA9, SRPK1, PSME4, NUP58

Decreased expression (100):
SERPINA1, SERPINE1, MT2A, GAPDH, SERPINA3, TPT1, TIMP1, SLC38A2, C3, APOA2, RPS6, IGFBP1, FTL, RPLP1, RPS8, MAML2, GPC3, RPS19, RPL11, TM4SF1, NKD1, AHSG, APOA1, TNRC6B, RPL31,
TMSB10, RPLP0, FBF1, RPS27A, STAU1, TRIM26, RPL35A, RPLP2, RPL37A, RPS24, RPL12, APOE, RACK1, RPS29, RPL34, ERRFI1, RPL19, AMBP, RPS23, DLC1, PTCHD4, RPS12, GCC2, RPS3, RPS14,
RPS5, TNFSF14, FTH1, CPE, FOXP1, EGR1, PNRC1, ITGA1, CAMK2N1, HSPA5, KRT18, RPS21, GNAS, RB1CC1, LMCD1, A2M, RPS25, RPS13, AKAP9, AUH, PHF3, EIF1, B2M, RPL8, VCL,
TFPI, ZMYND8, RPL5, TAX1BP1, RPL26, CCND1, RICTOR, RPL28, CST3, IER3, RPS17, PERP, PTMA, GDF15, RPL37, EPAS1, EML4, SORL1, RPL13A, ARID3A, RPS10, KLF6, RRBP1, LYZ, VIM
